Organism: Homo sapiens
Source: DSigDB
Evidence: expression signature from Connectivity Map microarrays

Up in MCF7 cells (2):
GINS4 ZNF652

Compound: glycopyrronium bromide
